# GSE158738 0 V 1 AZACITIDINE HUMAN

Organism: Homo sapiens
Source: Enrichr library RummaGEO DrugPerturbations 2025
Set type: genes differentially expressed after treatment with a drug or compound
Resource: https://rummageo.com/

Up-regulated or higher (157):
NUDCD2, CASKIN1, CDK6, MNDA, ACBD3, ZNF431, FBXL20, RMC1, GPN1, OSGIN2, SERPINH1, BCO2, HSPH1, HSPA1B, FXR1, DNAJB1, MLKL, AGO2, ZC3HAV1, CTSS, FLRT1, HSP90AA1, AREG, FAM227A, CAPZA1,
KCNE3, MIA3, BTG1, CSTB, PMAIP1, ADAM20, ZNF277, TRIM55, IER5, SLC25A42, CPEB4, ACSS3, OSER1, CCT4, HNRNPA1, SNAI2, NGFR, DDX43, HMBOX1, CCDC181, GABPB1, ZNF197, CLN5, HSPA1A, CMC1,
ALDH8A1, HCAR2, SNTB1, CHRNA5, LHFPL3, ETFDH, AKR1C1, DCLRE1B, SLC43A2, DNAJB4, PLEKHF2, SREBF1, BCKDHB, DHX34, MINAR2, SMIM42, TRIM5, BAG3, HSPA4, BLOC1S2, SLC5A3, SNX3, ATL1, PAPSS1, MCTP1,
ZNF181, GFRA2, MRPS35, LUM, HSPA6, HSPA4L, ANKH, RAB10, NUFIP2, STOX2, DOP1B, ALG10B, HSP90AB1, ZMPSTE24, SDCBP, RNF14, NEIL3, KRCC1, ZC3H6, SHOC2, HMOX1, FTH1, TBX2, DACH1, CACUL1,
ZNF596, ZNF558, SYNJ2, TRA2B, RHOH, ALAS1, P4HA1, DUSP12, MOCS2, ZNF503, ACE2, TLR4, PTGES3, TNXB, CGAS, EPDR1, JUN, DNAJA1, COLEC11, TG, LDLR, ARL8B, CACYBP, CT55, LRIF1,
ARHGAP9, ARRDC3, IGSF1, ACTRT3, HSPA1L, BCL2L13, STXBP5L, ATP6V1A, RYBP, PHF21A, CRYAB, SESN2, BRF2, ZNF507, SRXN1, CNOT6L, LYPLAL1, KANSL2, TXNRD1, TPM1, SLC1A3, TNRC6C, TENT4B, ANKRD28, CCDC194,
PTPRE, RBM23, RBMS2, HSPD1, MXD1, PRRG4, DNAJA4

Down-regulated or lower (109):
- GPATCH4 (G-patch domain containing 4 (gene/pseudogene))
- NPR2 (natriuretic peptide receptor 2)
- TEN1 (TEN1 subunit of CST complex)
- PTPN7 (protein tyrosine phosphatase non-receptor type 7)
- LUZP1 (leucine zipper protein 1)
- HSH2D (hematopoietic SH2 domain containing)
- TASOR2 (transcription activation suppressor family member 2)
- DCAF13 (DDB1 and CUL4 associated factor 13)
- ANXA2R (annexin A2 receptor)
- SBNO1 (strawberry notch homolog 1)
- FHDC1 (FH2 domain containing 1)
- IQSEC3 (IQ motif and Sec7 domain ArfGEF 3)
- MALSU1 (mitochondrial assembly of ribosomal large subunit 1)
- ZBTB24 (zinc finger and BTB domain containing 24)
- GKN1 (gastrokine 1)
- TIGD5 (tigger transposable element derived 5)
- SPRTN (SprT-like N-terminal domain)
- RNF181 (ring finger protein 181)
- P2RY2 (purinergic receptor P2Y2)
- REV3L (REV3 like, DNA directed polymerase zeta catalytic subunit)
- RGL3 (ral guanine nucleotide dissociation stimulator like 3)
- ADAT3 (adenosine deaminase tRNA specific 3)
- KLRB1 (killer cell lectin like receptor B1)
- ARC (activity regulated cytoskeleton associated protein)
- SCAF1 (SR-related CTD associated factor 1)
- SYNCRIP (synaptotagmin binding cytoplasmic RNA interacting protein)
- RBM26 (RNA binding motif protein 26)
- ZNFX1 (zinc finger NFX1-type containing 1)
- CFAP91 (cilia and flagella associated protein 91)
- ADM5 (adrenomedullin 5 (putative))
- PWWP2A (PWWP domain containing 2A)
- ERCC2 (ERCC excision repair 2, TFIIH core complex helicase subunit)
- CYB561D1 (cytochrome b561 family member D1)
- PLA2G5 (phospholipase A2 group V)
- UBIAD1 (UbiA prenyltransferase domain containing 1)
- MRPL51 (mitochondrial ribosomal protein L51)
- GGNBP2 (gametogenetin binding protein 2)
- KLF6 (KLF transcription factor 6)
- TIFAB (TIFA inhibitor)
- NLRP3 (NLR family pyrin domain containing 3)
- PSD4 (pleckstrin and Sec7 domain containing 4)
- CEP152 (centrosomal protein 152)
- RESF1 (retroelement silencing factor 1)
- CLNK (cytokine dependent hematopoietic cell linker)
- RAB11FIP1 (RAB11 family interacting protein 1)
- NDUFAF2 (NADH:ubiquinone oxidoreductase complex assembly factor 2)
- POGK (pogo transposable element derived with KRAB domain)
- RRM2 (ribonucleotide reductase regulatory subunit M2)
- GEMIN4 (gem nuclear organelle associated protein 4)
- PGBDF (plakoglobin binding and degradation factor)
- PPAN-P2RY11 (PPAN-P2RY11 readthrough)
- KIF23 (kinesin family member 23)
- MIURF (mitochondrial elongation factor 1 upstream open reading frame)
- PDP2 (pyruvate dehydrogenase phosphatase catalytic subunit 2)
- AK8 (adenylate kinase 8)
- SURF6 (surfeit 6)
- MAPK6 (mitogen-activated protein kinase 6)
- BEGAIN (brain enriched guanylate kinase associated)
- SMAD7 (SMAD family member 7)
- PDGFRL (platelet derived growth factor receptor like)
- STKLD1 (serine/threonine kinase like domain containing 1)
- CEP250 (centrosomal protein 250)
- MRPS25 (mitochondrial ribosomal protein S25)
- TYW1B (tRNA-yW synthesizing protein 1 homolog B)
- EPOR (erythropoietin receptor)
- PRMT2IP (PRMT2 interacting protein)
- CDC5L (cell division cycle 5 like)
- DCHS1 (dachsous cadherin-related 1)
- RXRB (retinoid X receptor beta)
- TIMM17A (translocase of inner mitochondrial membrane 17A)
- CCR1 (C-C motif chemokine receptor 1)
- CCDC92B (coiled-coil domain containing 92B)
- SSC4D (scavenger receptor cysteine rich family member with 4 domains)
- NKTR (natural killer cell triggering receptor)
- TBCC (tubulin folding cofactor C)
- BRD1 (bromodomain containing 1)
- GPAT4 (glycerol-3-phosphate acyltransferase 4)
- FBXO31 (F-box protein 31)
- BEST3 (bestrophin 3)
- COX5A (cytochrome c oxidase subunit 5A)
- THAP7 (THAP domain containing 7)
- MRGBP (MRG domain binding protein)
- ZNF215 (zinc finger protein 215)
- MTFR1L (mitochondrial fission regulator 1 like)
- ANKRD11 (ankyrin repeat domain 11)
- NLRP10 (NLR family pyrin domain containing 10)
- PROKR2 (prokineticin receptor 2)
- DSC3 (desmocollin 3)
- SCTR (secretin receptor)
- KLK6 (kallikrein related peptidase 6)
- ZNF556 (zinc finger protein 556)
- CRYBB1 (crystallin beta B1)
- GIMAP8 (GTPase, IMAP family member 8)
- RBX1 (ring-box 1)
- GRWD1 (glutamate rich WD repeat containing 1)
- STOM (stomatin)
- ZNF207 (zinc finger protein 207)
- SERTAD1 (SERTA domain containing 1)
- CLDN15 (claudin 15)
- FOSL2 (FOS like 2, AP-1 transcription factor subunit)
- CKAP2L (cytoskeleton associated protein 2L)
- TWNK (twinkle mtDNA helicase)
- FASTKD1 (FASTK mitochondrial RNA regulator 1)
- USP42 (ubiquitin specific peptidase 42)
- TOMM5 (translocase of outer mitochondrial membrane 5)
- RPUSD2 (RNA pseudouridine synthase domain containing 2)
- CHCHD7 (coiled-coil-helix-coiled-coil-helix domain containing 7)
- DGKZ (diacylglycerol kinase zeta)
- FOSL1 (FOS like 1, AP-1 transcription factor subunit)

Study: GSE158738
